Set: LJP008 A549 24H-sirolimus-10
Species: Homo sapiens
Database: Enrichr library LINCS L1000 Chem Pert
Set type: genes differentially expressed after treatment with a drug or compound
Resource: https://clue.io/

Up-regulated or higher (27):
- YPEL5 (yippee like 5)
- MACROH2A1 (macroH2A.1 histone)
- EFNA1 (ephrin A1)
- STC1 (stanniocalcin 1)
- EFEMP1 (EGF-like fibulin extracellular matrix protein 1)
- PLAT (plasminogen activator, tissue type)
- ABCC3 (ATP binding cassette subfamily C member 3)
- PFDN5 (prefoldin subunit 5)
- TFPI2 (tissue factor pathway inhibitor 2)
- IDS (iduronate 2-sulfatase)
- HMGA2 (high mobility group AT-hook 2)
- QPCT (glutaminyl-peptide cyclotransferase)
- TMX4 (thioredoxin related transmembrane protein 4)
- H3-3B (H3.3 histone B)
- GALC (galactosylceramidase)
- AMIGO2 (adhesion molecule with Ig like domain 2)
- LDOC1 (LDOC1 regulator of NFKB signaling)
- HLA-E (major histocompatibility complex, class I, E)
- HLA-B (major histocompatibility complex, class I, B)
- FBN2 (fibrillin 2)
- SFRP1 (secreted frizzled related protein 1)
- VEGFC (vascular endothelial growth factor C)
- SCPEP1 (serine carboxypeptidase 1)
- WFDC2 (WAP four-disulfide core domain 2)
- TUBA1A (tubulin alpha 1a)
- GRN (granulin precursor)
- DST (dystonin)

Down-regulated or lower (25):
- CSE1L (chromosome segregation 1 like)
- CXCL14 (C-X-C motif chemokine ligand 14)
- YARS1 (tyrosyl-tRNA synthetase 1)
- CD24 (CD24 molecule)
- PHGDH (phosphoglycerate dehydrogenase)
- ASNS (asparagine synthetase (glutamine-hydrolyzing))
- POU2AF1 (POU class 2 homeobox associating factor 1)
- AMD1 (adenosylmethionine decarboxylase 1)
- IGKV4-1 (immunoglobulin kappa variable 4-1)
- GPM6B (glycoprotein M6B)
- POLR3G (RNA polymerase III subunit G)
- NQO1 (NAD(P)H quinone dehydrogenase 1)
- CXCL13 (C-X-C motif chemokine ligand 13)
- SLC7A11 (solute carrier family 7 member 11)
- LTF (lactotransferrin)
- TPD52 (tumor protein D52)
- NUP98 (nucleoporin 98 and 96 precursor)
- NLRP2 (NLR family pyrin domain containing 2)
- GRWD1 (glutamate rich WD repeat containing 1)
- AGT (angiotensinogen)
- EIF5 (eukaryotic translation initiation factor 5)
- SORD (sorbitol dehydrogenase)
- PYCR1 (pyrroline-5-carboxylate reductase 1)
- SCD (stearoyl-CoA desaturase)
- NFATC3 (nuclear factor of activated T cells 3)
